# CEP131

Organism: Homo sapiens
Source: CM4AI KOLF21J CRISPRi Gene Perturbation Atlas, Harmonizome

Up-regulated genes (277):
MRPS30, RHEX, IL5, NKPD1, TGM2, ZBTB24, LTA4H, IPCEF1, PGA5, OGFR, ZNF80, PLIN1, AGR3, SLC6A19, RRAGD, RAB1A, SLC22A13, GH1, C19orf67, HLF, CCL5, PGLYRP2, TDO2, KLHL6, QNG1,
SHISA8, PNO1, S100B, ZNF436, TKFC, OR52H1, PPM1D, UROC1, SGCA, MYADML2, ADGRF5, MYEOV, USH1G, SMKR1, CLDN34, NUPR1, RHAG, CALHM3, ELFN2, CASP5, UMODL1, SPACA5, SPRR1B, MAN2A1, GPBAR1,
GATA5, NENF, TRIM55, AHSG, SLC6A20, LHX6, SYNGR4, FNDC1, TEKT3, HRH4, DNAH10, HSPA2, SPINT4, LRRN3, GCM1, BABAM1, ESPNL, YAE1, LAMTOR3, IRX3, MPIG6B, NHLRC1, THEMIS, TEX13C, TNFRSF14,
FUS, DRD3, HOATZ, DRC7, RREB1, HAMP, CX3CR1, P2RX6, FOXR1, OTP, HIBCH, FCN3, ERGIC3, SMIM45, MARCOL, LPAR5, ZNF280A, MRPL44, ADAMTSL2, CAMK1, F7, THEM6, EFCAB3, CCR9, FGF16,
SNX31, TMCC1, PCDHGB2, C1QL3, MRPL11, BARX2, TMOD4, HADH, F2RL2, GJA10, PANO1, ISLR, ZNF324B, RSPO3, BTBD16, INIP, NTRK2, HSPBP1, SLC38A3, MIA, GFI1, TKTL1, C1QTNF9B, LCNL1, COXFA4L2,
FBXO15, OR14J1, NPIPA7, NLRP14, PCDH7, OR52N1, GREP1, ACP4, CRH, CIMIP2A, F8A1, C1orf146, PCDHA2, SPINK9, ADAM9, INSL6, ASTL, SH3BGRL2, MINDY2, RHOXF2B, PPP1R3G, SLAIN2, KYNU, CABCOCO1, ITPKA,
ZNF519, HSPD1, CD248, SULT1E1, PDE6A, RHOXF2, DCLK3, SLITRK3, LPA, IL1R1, GRIN3A, PPP1R27, SDSL, GALNT5, RNF183, RPN2, CMTM1, ANKRD62, EIF2S3B, SCN2B, RGS4, ADTRP, BTBD19, PRCD, ACOT12,
LRRC24, TAGLN, PIGM, TNFSF4, TMEM176A, OR6B3, MRPL50, ASB12, DRD2, GLIPR1, GALNTL5, POU3F2, GADL1, EDDM3B, PIH1D2, VAV1, TNFSF15, CHRND, BSG, PLPP4, TAS2R3, RTCB, GPR26, C20orf202, ULBP1,
NLRP13, PKD2L2, KCTD18, TOPBP1, OR51M1, CYP2F1, GJA9, DNTTIP2, HCK, TTC21B, OPRK1, ZNF713, NAP1L1, C2CD4B, ZCCHC12, HBM, SEMA6D, TRUB2, RFPL3, TSPO2, ALAS1, LTB, TSPAN1, COMMD6, LOC124905976,
KATNAL2, SIGLEC15, SP9, CCL17, KISS1, VPS53, ZNF362, PNPT1, VCX3B, SLC22A5, OCM, CDKN2B, RAET1E, HMBS, GDPD3, GREM2, SETD3, PNPLA1, CCDC17, CACNG1, PGC, ART1, HSD17B8, SPINK14, SMIM32,
RRAD, SDR9C7, LRRC61, CFP, RPL35, FRMPD1, THTPA, TDRD3, CHRD, CCR8, IL17RB, ALDH3A1, ABCA3, HNF1A, C9, GINS3, ADAM20, GNA14, KLLN, FRK, SUMF2, MS4A15, ROPN1, RNFT2, GFRA3,
ANXA11, C3orf80
